# LJP009 MCF7 24H-CC-401-3.33

Organism: Homo sapiens
Source: Enrichr library LINCS L1000 Chem Pert
Set type: genes differentially expressed after treatment with a drug or compound
Resource: https://clue.io/

Up-regulated or higher (43):
CAPN2, TENT5A, DSC2, H2BC5, H2BC21, DDIT4, TSPAN8, ZMAT3, ATP2B1, POLD4, PRSS3, H2BC12L, EFEMP1, S100A8, ALDH1A3, RPS27L, SFRP1, H2AC6, TFPI2, DDB2, ELK3, FOSL1, TMPRSS2, S100A7, PI3,
SFN, RARRES1, AMIGO2, PLK2, CCN1, MARCKS, GATA6, NELL2, CLPX, CDKN1A, PRKAG2, VDAC1, AHNAK, SDC1, TRPS1, SOX9, RND3, PIK3R3

Down-regulated or lower (33):
- ADD3 (adducin 3)
- AUTS2 (activator of transcription and developmental regulator AUTS2)
- BTG3 (BTG anti-proliferation factor 3)
- C8orf33 (chromosome 8 open reading frame 33)
- CBR3 (carbonyl reductase 3)
- CCDC86 (coiled-coil domain containing 86)
- CCNF (cyclin F)
- CD74 (CD74 molecule)
- CLDN3 (claudin 3)
- CXCL14 (C-X-C motif chemokine ligand 14)
- FGFR3 (fibroblast growth factor receptor 3)
- GINS2 (GINS complex subunit 2)
- GUSBP11 (GUSB pseudogene 11)
- ICAM2 (intercellular adhesion molecule 2)
- IGF2BP3 (insulin like growth factor 2 mRNA binding protein 3)
- IGL (immunoglobulin lambda locus)
- IRS2 (insulin receptor substrate 2)
- KHDRBS3 (KH RNA binding domain containing, signal transduction associated 3)
- LPAR1 (lysophosphatidic acid receptor 1)
- MXRA5 (matrix remodeling associated 5)
- MYBPC1 (myosin binding protein C1)
- MYO1D (myosin ID)
- NLRP2 (NLR family pyrin domain containing 2)
- NR1H2 (nuclear receptor subfamily 1 group H member 2)
- PDLIM1 (PDZ and LIM domain 1)
- SAP30 (Sin3A associated protein 30)
- SCGB1D2 (secretoglobin family 1D member 2)
- SEMA5A (semaphorin 5A)
- SLBP (stem-loop histone mRNA binding protein)
- TMEM38B (transmembrane protein 38B)
- TNFAIP6 (TNF alpha induced protein 6)
- TNS3 (tensin 3)
- UBE2C (ubiquitin conjugating enzyme E2 C)
